# chlorpropamide-141

Organism: Homo sapiens
Source: Enrichr library Old CMAP
Set type: genes differentially expressed after treatment with a drug or compound
Resource: http://www.broadinstitute.org/cmap/

Up-regulated or higher (100):
CEACAM5, ADGRG3, PRB1, ORAI2, DELE1, DUSP10, FOXO1, NMT1, RLBP1, CYP2C9, CIC, GADD45B, MYBPC3, SPTBN5, ACTG2, PLCXD1, GLS2, KIR2DL3, NEK11, AGAP2, PCDH1, SNW1, MYLK, NR6A1, KIF15,
IGKV1D-13, CD44, HSPB6, LOC92973, SLC9A1, CYP2A6, RIMS2, UBE3A, ZNF528, RANBP1, IL2RG, NES, CYP1A1, ALPK1, NKX3-1, TNFRSF21, ICAM1, SLC6A8, CIITA, CTRB2, PRKAR1B, EPHA1, HNF1B, H3C8, RPL10,
LAMA4, PCOTH, CCPG1, RUNDC3A, NEURL1, TSC22D3, DNPH1, PART1, VPS33A, IQCK, PELP1, CFAP70, GP6, LOC100272228, SOX21, CD22, TP53BP1, NKTR, RBBP5, TUBA3C, SLC23A2, TRA, GOLGA2, TP53TG5, SEMA4F,
CCHCR1, GTPBP1, GJA9, ACRV1, ACVR1B, PCYT1B, ATG16L1, PPP1R8, IFNA4, CADM3, MPPE1, CDKN2A, DNAJC4, CLSTN2, TBXA2R, PC, GPR3, PRICKLE3, GTF2H3, TOR4A, PRPH2, CD53, KHNYN, ADAMTSL4, PCDH9

Down-regulated or lower (100):
- CHRNA2 (cholinergic receptor nicotinic alpha 2 subunit)
- LTN1 (listerin E3 ubiquitin protein ligase 1)
- ADM2 (adrenomedullin 2)
- CSNK1G3 (casein kinase 1 gamma 3)
- LMAN2L (lectin, mannose binding 2 like)
- THAP11 (THAP domain containing 11)
- NIPA2 (NIPA magnesium transporter 2)
- NOD1 (nucleotide binding oligomerization domain containing 1)
- PRKRIP1 (PRKR interacting protein 1)
- KIF20B (kinesin family member 20B)
- KLK8 (kallikrein related peptidase 8)
- PPCDC (phosphopantothenoylcysteine decarboxylase)
- VEGFB (vascular endothelial growth factor B)
- CLPX (caseinolytic mitochondrial matrix peptidase chaperone subunit X)
- BSCL2 (BSCL2 lipid droplet biogenesis associated, seipin)
- DTL (denticleless E3 ubiquitin protein ligase adapter)
- AKAP17A (A-kinase anchoring protein 17A)
- MUL1 (mitochondrial E3 ubiquitin protein ligase 1)
- MFSD11 (major facilitator superfamily domain containing 11)
- LOC728855
- LIN7C (lin-7 cell polarity scaffold C)
- PRPH (peripherin)
- B4GALNT1 (beta-1,4-N-acetyl-galactosaminyltransferase 1)
- EXOSC9 (exosome component 9)
- CLUHP3 (CLUH pseudogene 3)
- SLC36A1 (solute carrier family 36 member 1)
- PLXNA3 (plexin A3)
- SH3GL1 (SH3 domain containing GRB2 like 1, endophilin A2)
- ARNT2 (aryl hydrocarbon receptor nuclear translocator 2)
- POLR2F (RNA polymerase II, I and III subunit F)
- CCS (copper chaperone for superoxide dismutase)
- TRPV2 (transient receptor potential cation channel subfamily V member 2)
- JOSD1 (Josephin domain containing 1)
- MARF1 (meiosis regulator and mRNA stability factor 1)
- MYBL2 (MYB proto-oncogene like 2)
- TTI1 (TELO2 interacting protein 1)
- ILKAP (ILK associated serine/threonine phosphatase)
- RRP1 (ribosomal RNA processing 1)
- VIPR1 (vasoactive intestinal peptide receptor 1)
- COG7 (component of oligomeric golgi complex 7)
- ARHGAP10 (Rho GTPase activating protein 10)
- PJA2 (praja ring finger ubiquitin ligase 2)
- TCEA2 (transcription elongation factor A2)
- STX1A (syntaxin 1A)
- PEX13 (peroxisomal biogenesis factor 13)
- TRPM2 (transient receptor potential cation channel subfamily M member 2)
- NBAS (NBAS subunit of NRZ tethering complex)
- QTRT1 (queuine tRNA-ribosyltransferase catalytic subunit 1)
- RPRD1A (regulation of nuclear pre-mRNA domain containing 1A)
- SCIN (scinderin)
- CASZ1 (castor zinc finger 1)
- PARPBP (PARP1 binding protein)
- FAAH (fatty acid amide hydrolase)
- ATG101 (autophagy related 101)
- RPS6KB2 (ribosomal protein S6 kinase B2)
- SAG (S-antigen visual arrestin)
- NAA38 (N-alpha-acetyltransferase 38, NatC auxiliary subunit)
- TCTN1 (tectonic family member 1)
- CTSV (cathepsin V)
- LYPD3 (LY6/PLAUR domain containing 3)
- CDK18 (cyclin dependent kinase 18)
- LOC80054
- NOC4L (nucleolar complex associated 4 homolog)
- TP53I3 (tumor protein p53 inducible protein 3)
- TRAPPC14 (trafficking protein particle complex subunit 14)
- BABAM1 (BRISC and BRCA1 A complex member 1)
- BARX2 (BARX homeobox 2)
- ALAS1 (5'-aminolevulinate synthase 1)
- IFIT3 (interferon induced protein with tetratricopeptide repeats 3)
- ALKBH4 (alkB homolog 4, lysine demethylase)
- TMOD3 (tropomodulin 3)
- CASC3 (CASC3 exon junction complex subunit)
- TNFRSF8 (TNF receptor superfamily member 8)
- SUSD6 (sushi domain containing 6)
- HTR1B (5-hydroxytryptamine receptor 1B)
- B3GNT3 (UDP-GlcNAc:betaGal beta-1,3-N-acetylglucosaminyltransferase 3)
- SNX17 (sorting nexin 17)
- ABCA3 (ATP binding cassette subfamily A member 3)
- CCDC7 (coiled-coil domain containing 7)
- ARRB2 (arrestin beta 2)
- RIPK4 (receptor interacting serine/threonine kinase 4)
- MT1HL1 (metallothionein 1H like 1)
- BIK (BCL2 interacting killer)
- CYP26A1 (cytochrome P450 family 26 subfamily A member 1)
- TBXT (T-box transcription factor T)
- ESF1 (ESF1 nucleolar pre-rRNA processing protein)
- LONP1 (lon peptidase 1, mitochondrial)
- RPAP1 (RNA polymerase II associated protein 1)
- PWP2 (PWP2 small subunit processome component)
- PHF11 (PHD finger protein 11)
- SPIN1 (spindlin 1)
- CEND1 (cell cycle exit and neuronal differentiation 1)
- CEP70 (centrosomal protein 70)
- CAV3 (caveolin 3)
- FUZ (fuzzy planar cell polarity protein)
- GRPR (gastrin releasing peptide receptor)
- MAN2B2 (mannosidase alpha class 2B member 2)
- NCS1 (neuronal calcium sensor 1)
- LEMD3 (LEM domain containing 3)
- PLEKHM2 (pleckstrin homology and RUN domain containing M2)
